# BMP1

Organism: Homo sapiens
Source: Harmonizome dataset LINCS L1000 CMAP CRISPR Knockout Consensus Signatures
Set type: gene perturbation
Association: gene-gene associations by differential expression of gene A following perturbation of gene B
Measurement: gene expression by L1000 assay

bone morphogenetic protein 1. This gene encodes a protein that is capable of inducing formation of cartilage in vivo. Although other bone morphogenetic proteins are members of the TGF-beta superfamily, this gene encodes a protein that is not closely related to other known growth factors. This gene is expressed as alternatively spliced variants that share an N-terminal protease domain but differ in their C-terminal region. [provided by RefSeq, Aug 2008] (NCBI Entrez Gene Database, 649)

Increased expression (248):
HSPA1A, IFI27, ISG20, ATF3, SAT1, PLAAT3, CRIP1, GULP1, GRB7, DDIT3, SCGB2A1, MNAT1, BTG1, CDKN1A, INHBA, CA2, DMTF1, C1orf54, PMAIP1, SCGB1D2, HSPB1, ASS1, MMP11, NVL, OSER1,
IFIT1, DNAJB9, HSPA2, KLF6, ASNS, UBE2L6, CLEC11A, COG2, AMIGO2, LITAF, GNAS, RAB13, CA12, ZNF281, RGCC, KRT18, EGR1, CSTA, MMP10, PPP1R15A, SCGB2A2, HSPA6, MS4A3, SLPI, RAI14,
CHAC1, DNAJA1, RGS10, BTG3, MAGEA3, ALDH7A1, IGFBP2, PCNA, KRT19, NFIL3, BUD31, PFDN5, EFNA1, DNAJC12, ASRGL1, FIS1, IFI16, HMOX1, CHIC2, MRPS16, MVP, SULT1C2, ABCG2, TFPI2, C21orf91,
ACOT13, SLC38A2, EIF5A, LYRM4, RAB38, SNAP25, FKBP11, PLAAT4, PSMA6, H2BC5, CXCL10, TXN, H2AC8, PRAME, PSMF1, GADD45A, CLDN10, CPM, IFIT3, CXCL13, IFI44L, PAK1, ATF4, IFI6, MPO,
TFRC, COX7A2L, MAP4K4, RALA, NPC1, PWP1, MREG, SLC25A46, ITCH, PLA1A, BAMBI, ARNT2, SDC4, MSMB, FA2H, GUK1, CCND2, ADM, FTH1, IDH3B, CEBPG, MRPL18, PDCD10, LTF, CD52,
HERPUD1, SNHG32, IRF7, RND1, ITM2C, ETS1, ISG15, SLC38A6, ELANE, TSPAN1, NUDT9, RPL14, PLK2, MYLIP, TNFSF10, EPHX1, CYP27B1, CD9, NELFE, PELO, HAL, ESR1, ZNF277, KDM5B, ATOX1,
DUSP5, ACP5, PRTN3, CMAHP, MICA, SHC1, IER5, FOS, EFCAB11, PLIN2, GABRA5, AXL, CDC42, SARS1, OGA, ZNF165, AQP3, MLPH, JUNB, CSRP2, EIF3H, GRAMD2B, TOX3, EMX2, CNIH4,
CYB5A, DNALI1, MAPKAPK5, GADD45B, IFI44, H1-2, CEBPD, PSMB7, GALNT14, TMEM59, TNFAIP3, GPI, ZNHIT1, PLPP2, KMO, RRAGC, RPS14P3, FXR1, AP1S1, TEX10, RNF5, EDN1, NSFL1C, PTP4A1, CYB5R2,
PTEN, NFKBIA, IPO13, SALL1, ISCU, NME5, PTPRO, TFDP2, GALNT6, ATP6V1F, BEX4, MGST3, CLNS1A, ANXA2P2, ANTXR1, PSMA7, WARS1, KLHL24, HINT1, ATP6V1C1, SERPINH1, DSTN, CSTB, TNIP1, GLRX,
FRS2, ABHD5, CCL17, MCM2, DNAJB2, SLC2A3, CTNNAL1, PLAUR, CDS2, TANK, TSLIG2, ZNRD2, GPRC5A, H2BC9, TICAM1, TMEM258, RIPK2, CD1E, HSD11B2, TAGLN2, CEACAM1, RBM34, SNRPB

Decreased expression (250):
TTN, CKM, MYBPC1, DLK1, SLN, ACTA1, TNNC1, PLA2G2A, TNNI2, MYL2, CSGALNACT1, MYL1, SYNM, KLHL41, FHL1, TSPAN13, HS2ST1, MYOT, RNF128, SVIL, SORL1, SRPX, AGPAT5, KANK1, RTN2,
TNNC2, ANPEP, RFC5, ACTC1, SACS, C7, ADARB1, LYZ, HNRNPA3, APLP2, NPM3, DMD, CSRP3, SUB1, DES, IGF2BP3, SFRP1, PROM1, SIRT3, MATN2, ZNF106, ATP8A1, ENTPD4, EPHB2, MYH2,
COL6A3, ID4, KIF18B, ICMT, AHR, DHFR, TPM3, XYLT1, NAV2, MB, TGFBR3, ERLIN2, PDGFD, COL14A1, PRKDC, GPC3, DPYD, ATP2A2, TNNI1, CKAP2, FZD6, RPS4Y1, FABP7, KIF11, PLS3,
NID2, TIMP3, ADCY3, SPRY2, PPL, SMPX, PKIA, GLS, NCAPD3, TCTA, TXNIP, MAP3K5, FBLN1, NR2F1, SORBS1, MYOZ1, XPO7, ABHD2, CD320, COLEC12, PPP1CB, SLC25A13, NOTCH2, PCP4, F2RL1,
ENO3, RHOBTB3, STK10, HSDL2, PYGM, AMPD1, RPIA, PPP2R1B, LAMP5, PER3, VDAC1, POGLUT2, SNX1, LMNB2, ITGB2, MPP1, AKAP8, FMO2, SEMA3C, LGR4, SLC35E2B, TRIP13, ELN, PRDX2, PAFAH1B1,
DHRS2, VPS13C, LPIN1, KANK2, ACTN2, LEF1, TARDBP, FAM3C, CCNB1, PLAGL1, MYL11, GSTA4, BIN1, NR1D2, CD36, ARB2A, CREB3L2, TGOLN2, TGFBR2, CTBP1, GAS1, TNKS, MCCC2, ZBTB20, PDLIM5,
GPX2, RERE, LEPR, MAD2L1, COL4A2, KAZN, IGF1, CASQ2, MYOM2, PTDSS1, OPA1, ADGRL2, GOLGA8H, MEF2C, RBM8A, EFNB2, HERC2, MANSC1, IRAK1, COQ8A, AKAP7, OSBPL3, GAS7, PIK3R1, HIC2,
PPM1F, CPVL, CXCL14, FXYD1, EXPH5, CD302, LDB3, ATP2A1, FGFR3, FRY, ARHGAP6, KPNA3, LPCAT1, ELP1, RAB2A, ATP10B, IL32, RNF144A, RTF1, UBE4B, ABCD3, WFS1, SESN1, PDZRN3, SC5D,
TMED5, EPAS1, SKIC3, FRZB, ZNF185, LEPROTL1, ATP11B, CXCL12, CADM1, PHACTR2, SPRY1, CA3, CKMT2, MLEC, GYS1, CRISPLD2, SPTBN1, INSIG1, KIF14, NTRK2, IPO5, SEC23A, SKP2, NDRG3, MYBL1,
MFHAS1, DOCK9, KIF1B, SLC46A3, MYL3, MPHOSPH9, JRKL, PYGL, PDLIM3, TMT1A, BTBD3, SELENOP, HSPB7, MT1E, EFEMP1, TMEM106B, CHI3L1, SNX10, IVD, MICU2, HPGD, LAT2, ZMIZ1, SMCHD1, HDAC1

Link: https://ncbi.nlm.nih.gov/gene/649
